Organism: Homo sapiens
Source: Enrichr library LINCS L1000 Chem Pert Consensus Sigs
Set type: genes differentially expressed after treatment with a drug or compound
Resource: https://maayanlab.cloud/sigcom-lincs/#/Download

Up-regulated or higher (248):
ABCG2 ACSF2 ACSL1 ADAMTS5 ADCY1 AHI1 AKAP7 AKR7A2 APOLD1 ARF3 ARMCX1 ARPP19 ARPP21 ASAP2 ASPM ATF5 AUH B4GAT1 BASP1 BET1 BEX3 C1GALT1C1 CA11 CA2 CAMK2N1
CAMLG CARTPT CCDC86 CCL22 CCL8 CCR1 CCR2 CCR5 CDA CDC25B CDIPT CFH CGA CHGA CHGB CHPF2 CHST1 CITED1 CLCA4 CLIC3 CLNS1A CLTC COPS2 COXFA4L2 CPS1
CRABP2 CREBL2 CTSV CXADR CYP1B1 DDOST DDX21 DHX40 DMXL2 DUT E2F2 EFNB2 EGFL6 EGR2 EIF4G3 EIF5B EMC2 EMC7 EPHA3 EPN2 ESPL1 FAM120A FAM131A FANCG FBXL12
FBXO2 FGFR3 FIS1 FKBP1B FOCAD FOSL2 FOXG1 FOXO4 GBP1 GGH GIPC1 GLA GNG10 GOLM1 GOLPH3 GOLT1B GRAMD2B GRIA2 GUCY1A1 HACL2 HMG20B HMGCS2 HOPX HOXC10 HPGD
HPR HSD11B1 HSPA13 IL2RB IL32 INA IRF4 ISCA1 KCNJ2 KCNK3 KCNN2 KIF14 KRAS KRT13 KRT20 KRT7 L1CAM LBP LIMA1 LRRN3 LY6E LYPD3 MAGEA3 MANSC1 MAP7
MAPK6 MBOAT7 MECOM MEIS1 MELK MFN2 MFSD1 MGAT2 MKNK1 MME MMP13 MPPED2 MRFAP1L1 MRTFB MT1E MT1M MYL6B MYOF NANOG NBEA NDFIP1 NDN NDUFA5 NEFH NIPA2
NME1 NR1H2 NR4A2 NRIP1 NT5DC2 NUDCD3 NUSAP1 NYNRIN OPN3 OTUD4 PBX1 PBX3 PCK1 PCLAF PCSK1 PDGFD PGAM1 PHACTR2 PIEZO2 PIGN PINK1 PLA2G2A PLAGL1 PLOD2 PLTP
PLXNC1 PPBP PPP1CC PPP2R5E PRKACB PRPF4 PSMC2 PSMD12 PSMD3 PTGER3 PTGER4 RAB2A RABAC1 RASIP1 RER1 RGS10 RIMS2 RLN2 RNF128 ROBO1 RRM2 RTN2 SCAND1 SCG2 SEC14L1
SEC24A SELENOP SEMA6A SERPINI1 SEZ6L2 SH3GL3 SLC26A2 SLC2A10 SLC39A6 SLC4A4 SMC2 SOX11 SPINK2 SPON1 SSX1 SYNGR3 TCEAL9 TDO2 TENT5A TFF1 TGM2 TIAM1 TKTL1 TMEM168 TMEM59
TMSB15A TNFSF10 TNNT1 TPD52 TRAPPC3 TRIP6 TSEN34 TSPAN6 TWF1 TWIST1 TXNDC9 TXNL1 TYW2 UCHL1 UGT2B15 UGT2B17 USO1 USP48 WDR7 YIF1A ZIC1 ZNF106 ZNF331

Down-regulated or lower (246):
TSPAN8, SAT1, SLC43A3, SESN1, BIK, MDM2, CCN2, FGG, PRUNE2, ANXA3, TFPI, CIB1, MGP, TAGLN, CERS6, HSPA8, RPS6KA2, ZFP36L1, HMOX1, DKK3, GASK1B, PLXNB2, ZDHHC6, TUBA4A, RAB23,
FMO2, CAPNS1, ITPR3, LAPTM5, ANXA4, NRN1, BAG2, TMEM131L, GPC3, UPP1, AHNAK2, SMURF2, FCER1G, TGFBR2, CRYAB, SELENOW, MDK, SERPINA5, PGGHG, CXCL8, GPI, RIMS3, HAT1, NMU, LSM5,
MAP4K4, OSBPL3, MMP7, HMGCS1, SAV1, MXRA7, JCHAIN, SKAP2, CEBPB, ITPR1, JAG1, FBLN5, ELANE, PLN, CD99, TBCB, CITED2, AGT, GATA6, C7, TMX4, RGS13, BLNK, ZFPM2, HIRA,
NR2F1, RAB4A, TRIM22, POLR2I, DEFB1, GSTP1, COL14A1, CXCL1, CTNNB1, CYP4B1, SCGB1D2, SERPINA1, SMYD3, ARL2BP, LGALS3, EZR, CD69, CRLF1, ZNF423, SHB, FAIM, LTF, LIN37, THBS2, AMIGO2,
IFI27, ACSL5, PLAAT3, RNASET2, SLC3A1, WFDC2, USP11, ENC1, PROM1, SORBS2, MAOB, CADM1, ARHGAP5, NRP1, IL6ST, DPYSL2, GALNT6, FAM171A1, F2RL1, DPEP1, CXCL3, PRKCQ, TCF7, AXL, LYZ,
CRISP3, BTG1, HLA-DRA, ALCAM, HACD1, RRAGD, DPY19L1, ZDHHC11, ACLY, TPSB2, GALC, SOX9, AKAP12, TM4SF1, RCOR3, MPO, IDE, MCAM, SERPINB1, DAAM1, S100A12, CLEC11A, ODC1, FLG, SRPX,
CRTC3, CEBPG, ADH1B, ALOX5AP, FOXO1, CHPT1, PDZK1IP1, VPREB3, CCL20, AP1G2, ALOX5, IL1B, RHOB, TMC5, PDZD8, MS4A1, CD52, MYH11, PMP22, SERPINE2, KRT19, AKAP13, KMT2B, HLA-DPA1, TPSAB1,
DHCR24, DLX2, ITGAV, IL1R1, ARHGAP15, ANXA1, BPHL, CYFIP2, AFP, AEBP1, FERMT2, SCGB2A1, CEACAM6, ADGRG2, SORL1, LAMC1, S100P, TXNIP, NGRN, TIMP1, CHIC2, STK32B, PPP1R3C, BMP2, ITGA5,
CIAPIN1, SULT1C2, CD74, TUBB2A, HLA-DPB1, MYBL1, TRAF5, RELN, CHST3, LCN2, PRTN3, FEZ1, MYRF, ITGA6, ASNS, DKK1, COG2, TCL1A, STC2, PTGDS, ALDH2, ARHGAP12, CR2, CDH11, ABL1,
S100A9, LCP1, CHD7, MOXD1, ZBTB18, COX6B1, GEM, ABCA8, HS2ST1, RASSF2, TOX3, KLK10, CSRP1, ACTA2, QPCT, FST, ALDH1A1, CST1, S100A8, TYROBP, CAST

Gene list: Prometon
